Organism: Homo sapiens
Source: Harmonizome dataset NIBR DRUG-seq U2OS MoA Box Gene Expression Profiles
Set type: drug perturbation
Association: gene-drug perturbation associations by differential expression of gene following drug perturbation
Measurement: gene expression by RNA-seq

Increased expression (12):
TMEM258, PQBP1, RHOG, MCM4, RNF181, PRAF2, ANGPTL6, PPDPF, PHPT1, CST3, CTSA, TRMT112

Decreased expression (1):
- ATG13 (autophagy related 13)

Gene list: AF-40-QU33_1uM
Dose=1uM, N-[4-[(4aR,8aS)-3,4,4a,5,6,7,8,8a-octahydro-2H-quinoline-1-carbonyl]phenyl]-4-fluorobenzamide, 11-beta-Hydroxysteroid Dehydrogenase Type 1 (11beta-HSD1) Inhibitors targeting HSD11B1 (Novartis, 11682374)
Link: https://pubchem.ncbi.nlm.nih.gov/compound/11682374
